Gene list: AC-93-QD45_10uM
Species: Homo sapiens
Database: Harmonizome dataset NIBR DRUG-seq U2OS MoA Box Gene Expression Profiles
Description: Dose=10uM, targeting CGAS (Novartis)
Set type: drug perturbation
Association: gene-drug perturbation associations by differential expression of gene following drug perturbation
Measurement: gene expression by RNA-seq

Increased expression (12):
- CRYAB (crystallin alpha B)
- APRT (adenine phosphoribosyltransferase)
- GPS2 (G protein pathway suppressor 2)
- FAU (FAU ubiquitin like and ribosomal protein S30 fusion)
- PSMB3 (proteasome 20S subunit beta 3)
- SCD (stearoyl-CoA desaturase)
- LSM7 (LSM7 homolog, U6 small nuclear RNA and mRNA degradation associated)
- FAHD2A (fumarylacetoacetate hydrolase domain containing 2A)
- NDUFB11 (NADH:ubiquinone oxidoreductase subunit B11)
- ELOB (elongin B)
- LGALS1 (galectin 1)
- PGP (phosphoglycolate phosphatase)

Decreased expression (1):
- POTEF (POTE ankyrin domain family member F)
